Gene list: GSE176008 4 V 3 AZACITIDINE HUMAN
Species: Homo sapiens
Database: Enrichr library RummaGEO DrugPerturbations 2025
Study: GSE176008
Set type: genes differentially expressed after treatment with a drug or compound
Resource: https://rummageo.com/

Up-regulated or higher (1249):
PCNA, WAPL, C1D, ANKRD18B, AGO2, SIRT1, ATG3, LUC7L2, TANGO2, ANKRD12, GMPR, TFR2, E2F8, TENT5C, DUSP21, TMOD1, CKS1B, UVRAG, MPC2, DSN1, PDAP1, TUBG1, ARG2, HIRA, EPB41,
HNRNPF, JMJD6, SRP19, FAH, MARS1, RAD23B, TMPO, YME1L1, RUFY1, DBF4, BTRC, WSB2, RBX1, RUMY3, ANKLE2, LLPH, GALNT6, INCENP, RFESD, HBG1, WBP4, TUBB4B, DCUN1D1, ASB7, BTG2,
MYNN, HMMR, GMEB1, UBTF, HMBS, HIPK1, H2BC12, SENP5, SMIM1, PCF11, AFG3L2, CFAP58, PPP1R9B, CARS1, BBC3, HSP90AA1, STK17A, ANKRD49, PMAIP1, CTCF, MZT1, OR13H1, NUP50, XNDC1N, ZMYM6,
ATP1B3, RNASE3, MBOAT2, UBE2F, SH3TC2, NRF1, SYCE2, GAB3, NRDC, DCLRE1B, ANKH, YY1AP1, PSMD1, TAPT1, MFN2, DDIT3, FRRS1, UBA2, H2BC26, CD55, SACK1A, KREMEN1, PCGF5, RHEBL1, DPM2,
FASTKD5, EZH2, RPL35A, RPS7, FAU, PPP4R3B, ACTL6B, USP49, ZNF207, TENT2, PDCL, PPOX, CTBP2, ATG2B, CCNI, MBD1, UCP2, SYCP3, SLC7A5, ERFE, SLC25A42, H1-0, H2AC12, TROAP, SEC14L2,
RNF123, ABCC5, ING3, NFIA, PARPBP, HECTD3, CMPK2, HPS4, C9orf78, PCBP1, MFSD2B, GCAT, SLAIN2, CREG1, TXNL1, H2AZ2, AHSA1, TADA2B, RPS6KB1, TEX261, MBNL1, RAB7A, GALNT5, TFIP11, PRR11,
GSPT1, RAD9A, HSPA9, H1-5, NUDT19, KRT13, SESN2, DEK, NARS1, ODAD4, FECH, LONP1, SMC4, NACA, ITGA4, EXOC3, HARBI1, JTB, TALDO1, MRPS9, TFRC, MAP1LC3B, SOFU1, CD80, PSMC3,
COLEC12, MCM7, ABCB10, COPS3, TBCC, FBXO42, FKBPL, OR10Z1, RSRC1, TCP1, GTSE1, SLX4, SLC22A4, ADD1, CPSF2, PICALM, AHSP, TET3, CD2AP, NEMP1, CHTOP, CHRM4, RPS8, REV3L, DDI2,
E2F7, ZWINT, SLTM, GGNBP2, HNRNPA2B1, CDYL, RPL36AL, TAFA2, TOB1, IL10RA, TAF4B, DNTTIP2, AKR1C1, TXNRD1, NUP210, CDK5RAP2, H2AC6, OR52A5, ADIPOR1, LAMTOR3, RBM27, CDCA2, GET4, TUBB6, SPATA9,
DAND5, TOP2A, MARCHF3, CENPM, RABGAP1L, SENP1, MTURN, OR2B6, RPS6KB2, TMEM63B, YARS1, CENPE, ALAS1, ABCF1, SRPRA, CMAS, HIRIP3, RNF167, STMP1, ANP32B, RSL24D1, ASB8, POLR2J, UBR1, ATP5MG,
RHAG, FNIP1, PSMF1, NMT1, ELOF1, HAUS6, DDX52, RHOT1, RPS6, ELF3, SPCS2, SLC29A1, POC1A, MAGI1, UBXN1, ARMC8, CDK1, MAP3K2, FZD5, PGRMC2, AMFR, MRPL49, SRXN1, VSIG2, HEBP1,
FAR1, NCAPG, ESPL1, CDK2AP2, SLC11A1, IGHMBP2, VPS13A, NSD2, GTF2H1, SLC48A1, LRIG1, PCMT1, PSAT1, KEL, PRELID3B, BRF2, C6orf89, MAP3K20, EPM2AIP1, H2AC7, MCOLN1, ASAH1, PIGC, RFC5, C1orf35,
NFE2, E2F1, SNAP29, SURF1, AK7, ZBTB7A, DCAF11, PRKCSH, EXO1, RUMY4, NR1D2, DEDD2, CYSTM1, RNASEH2A, UBE2V1, BLOC1S1, TRIP4, WDR76, CUL4A, TP53BP2, NDUFB6, FAM53B, MRPL18, PPARA, MPHOSPH9,
AFTPH, TDG, SLC25A38, NRIP3, ZNF451, CGGBP1, JAZF1, SCYL2, MRPL54, BLVRA, CMPK1, PSMD8, CBLL1, PIGQ, SERTAD1, TYMS, PSMC6, ARHGEF39, IER5, BUB1, HES6, KIAA1586, TMBIM1, FZR1, NDC80,
AGPAT3, SLC25A37, ADIPOR2, APEX2, LINS1, RAB5IF, DCAF10, BROX, GDF15, NFATC2IP, H1-2, APOBEC3B, PSME3IP1, RHD, MIMS2, SEC22C, FEN1, KIAA0930, SPTY2D1, ARHGAP11A, SARS1, SPAST, BRIP1, LIN9, USP21,
H3C7, SF3B5, DPH3, SUZ12, ZC3H6, EIF1AD, PAIP2B, SLC38A5, FBXO5, TINF2, RCOR3, DMXL1, CITED2, GSR, MDM4, ZFX, CENPN, ZCCHC8, UBXN10, IKZF1, WARS1, GCLC, STRADB, ZNF367, RSBN1L,
ATP6V0B, PATL1, SLBP, TARDBP, PSME1, ACKR1, GATA1, DPF3, VPS11, NFX1, KMT5A, PIP4P1, TAF6, ZNF888, MLH1, DCTN3, TMPPE, PIGU, RAMAC, H1-4, NAPSA, SLC25A15, NCAPH, ACSS1, GABPB2,
PHOSPHO1, GFUS, RPL19, RMDN3, FBXO7, ATP6V1A, LARP1B, TRMT112, TUBB, TOPORS, DR1, C19orf53, CLCN7, MYL4, RPS6KL1, UBAC1, RRM2, CERKL, SDHB, SELENBP1, KIF14, LRRCC1, NFATC3, CCDC32, AEN,
LRP12, C21orf58, CAPZA2, TBC1D22B, CTSA, ASPM, H2BC4, RNF5, ALAS2, GRK6, CCDC117, H2BC13, SSNA1, TTC32, CHD1, NFIX, HAUS8, LNPK, ACSL1, TBC1D23, GZF1, FOXJ2, KATNAL1, TRIB3, ACHE,
GUCD1, E2F2, ABCA7, PRR14, ATP6V1D, MED8, PRKAB1, SCRT2, GIGYF2, CCNDBP1, HJURP, SLC1A5, PSMA7, ERI2, MAP2K3, CDKN3, RNF187, LHPP, TM2D1, AARS1, GHITM, GPLD1, ADCY7, SEC61B, HP1BP3,
GYPE, H2AX, UBA52, ALKBH5, CENPL, EIF2S1, PLK4, SF3A1, H2AC25, XPOT, SPC24, SKA1, MXD1, CDKN2C, TRIM33, PITHD1, KBTBD8, PSMB1, OSBP2, TNRC6C, DDX39A, FAM120AOS, ERC2, AATF, THAP1,
TAF3, CHPT1, KIF11, PSMD7, PNPLA8, BLOC1S2, SPAG5, CISD2, ECI1, CCNE2, STIL, SUMO2, SDHA, MT1X, MFHAS1, GTF2A2, DNAJC6, TIMM23, CDCA8, NHLRC4, ATF4, PTGES3, RUMY2, OPTN, MELK,
MIEN1, AIDA, PIGH, STX2, PLS1, TGFBR3L, RUMY1, MRPL30, GNE, CRB1, RPS12, LIN7C, LBR, UBL4A, TAF9, BAZ1A, MBD6, ZDHHC2, UFD1, SLC7A11, COA1, RPLP1, MT1G, PRMT3, FUCA1,
POLK, SNX22, PCGF1, FAM117A, FOXN2, PPIP5K1, LIN54, CEP20, USP6NL, KGD4, MT2A, GLYAT, OARD1, RANGAP1, H4C15, OAT, MRPS10, LSM14A, CISH, NUDT4B, SPTA1, HBQ1, PIP5K1B, PMPCB, GTF2A1,
ARFGEF2, H2BC17, PPME1, CLCN3, RNF6, BUB3, ACO2, SLC38A2, DCAF6, DMTN, SLC25A21, UBR3, GRPEL2, UROS, SOD1, IFI30, KAT2B, RAD54L, ZSWIM1, NECAP1, HCFC2, CYBRD1, HPD, MAJIN, CCP110,
HTRA2, STEAP3, EZH1, PMM1, EIF2S2, C2CD2L, TBC1D31, CLTC, TSNAX, SVBP, RPS27L, DPP9, ADD2, PCNP, YBX1, PSMB4, SLC30A1, RFC3, KCTD9, ULBP1, KATNA1, KAT5, EIF2AK1, LYRM7, STK24,
ITPRIP, ARL9, RCCD1, PITRM1, GJA9, ZNF273, NPIPA2, PPP3CB, CHAC2, GYPB, DHX29, GRAP2, PSMD2, KDM4C, GLE1, C16orf95, COX17, ACSBG1, CEP152, TRAPPC10, CDC27, SMCR8, TSLIG2, C9orf40, FAXDC2,
IL15RA, HEXIM1, PIF1, CYP4F3, HSPD1, H2BC15, NR1H2, TXN2, TMPRSS4, MGST3, UHMK1, HAUS2, LYSMD4, H2AC11, OSER1, CA2, ESCO2, SRSF2, ITCH, EPOR, SPTBN4, CD36, PLK1, BCL11A, RPL21,
TSPO2, HLTF, UMAD1, PSMC2, HEMGN, MOCOS, ZFP91, GCDH, OIP5, ALDH3B1, NCAPG2, BORCS5, SNX9, FBXO33, GSK3A, MICU2, TMEM230, USP48, TESC, CCNF, MACO1, LSM1, SYNE3, PSMD11, TBPL1,
LDHD, CDKN2A, JSRP1, TPX2, GET3, SNW1, POC1B-GALNT4, SAP30, FERMT3, RPL29, RAP1GAP, MAP2K2, ECT2, RPLP2, AP5Z1, BLVRB, SPRTN, NIBAN1, BLTP3A, PAICS, ATF5, NSMCE2, REXO5, UBE2T, NUF2,
TFDP1, ADRB2, ATP6V1E1, KIF20B, H2BC18, GYPC, ANK1, COPS5, CDCA3, DPH6, NCOA7, KCTD6, RBL1, EPG5, CCND3, PTTG1, SCAF1, SLC6A9, ASNS, KCNH2, SLC7A1, ZDHHC14, ERP44, BIRC5, SMIM5,
AUP1, SMC6, NCAPD3, COX7A2L, PCK2, BUD31, ZFPM1, SREK1IP1, SRSF4, COX20, NRL, WRN, PSMD9, PPP1R15B, ERMAP, ABCB6, TLCD4, AP2M1, COX8A, DHRS13, TEX2, EXOSC1, SMAP2, MRPL37, MACIR,
ALAD, UBIAD1, SNRNP27, HPS1, MFAP3L, REXO2, CTNNAL1, CHAF1B, ATXN2L, PDCD10, BPGM, UROD, CYB5A, NPAT, SPECC1, H2AC20, LONRF2, NCOA1, ZNF592, FASTK, ADRM1, RPS3, UBQLN1, YWHAH, TXNDC16,
INSIG1, TATDN3, UGGT1, MKI67, HAX1, NT5M, RAB21, MED21, IRF2, CDKN2AIP, ZBTB3, VPS26A, SREBF1, DHDDS, ELOC, MAN2A2, TMEM120B, TRAPPC6B, GADD45A, SCFD1, NHEJ1, MAFG, KEAP1, KNTC1, CC2D1A,
KLHL21, JAK2, ACTR10, RING1, TAF10, SLC10A1, EXOC8, DNAJA4, NCEH1, GDNF, SLC11A2, TRAK2, RAD51AP1, VRK1, IARS1, CHUK, HMGB2, POLR2M, SLC2A1, SGMS1, ISCA2, ATP6V0D1, H3C13, CCDC91, TMEM11,
RNASE1, RPL8, FLACC1, DHX16, LCOR, KCNN4, CENPK, USP1, PHF10, USP7, TMEM14B, CHAF1A, SMC3, TCEA1, PYCR2, MORC3, SLC36A1, RRP8, GCHFR, KIF23, RPS17, NUDT1, MTHFD2, ZNF143, NUDT4,
TAL1, PPM1B, EXOSC9, DNA2, GTF2B, CMC2, UBE2S, CNNM2, LMO2, UBE2J2, AP2A1, SBNO1, ZNF148, GALNT10, TSC22D2, TMEM267, GOLT1A, CDC20, HDGF, RSAD2, SAR1B, ISG20L2, CDC16, FN3K, KIF18B,
SIRT7, WDR81, RBBP5, MRPL48, IRS2, DYRK3, APEH, GFI1B, CDKN1B, H2BC5, SUPV3L1, GKN2, APOL1, AP4E1, ETF1, RGS10, NDUFA2, IKZF5, NPIPA8, AURKA, DNASE2, PSMA1, ACD, PSMD4, ATP11B,
VMA12, CHST11, E2F4, RCL1, API5, EPC2, ANP32E, TAC4, NLRP2B, SPTB, FBXO22, RTF2, GLCE, CCDC47, USP38, CYP4F2, RNF115, DLGAP5, PYROXD1, RACGAP1, DDIT4, TK1, FBXO9, SLC20A1, JADE1,
RNF138, CDC25C, TARS1, PPIP5K2, CPEB4, RPS28, GMEB2, RMDN2, ECSIT, PLEK2, PCLAF, SHMT2, PLEKHF2, RPL35, UBE2M, SSX2IP, ATG4D, SGO1, LARP1, RPL14, TTLL12, PTP4A2, SRI, SPHK1, SETD1B,
SAV1, OAZ1, DPEP2, CEBPG, ATP6V1C1, NAA50, TENT4B, ATP5F1E, STX18, BNIP3L, VBP1, LSM10, FANCI, TRIM52, GTPBP1, KIF4A, HBG2, POLDIP3, ARL6IP6, ATAD5, TRIM10, HBA1, PCYT1B, CCM2, PPP3R1,
LYG2, MGME1, PSMD3, SQSTM1, TM9SF3, ELL2, PPP4R3A, DEPDC1, RAD23A, SYNGR2, KLF13, LMNA, CKS2, PDPK1, CAB39, LAMP3, GABARAP, SP4, OSBPL3, ZXDC, DONSON, GLRX5, PCIF1, DNAJA3, SHISA7,
RMC1, PKMYT1, ASB1, PRKAR2B, ILRUN, GARS1, TAF5, MIER1, PSMD6, RAB39B, LPCAT3, ZNF511, LEPROT, RPS5, ADAM9, TAF4, TRPM7, FHDC1, NCAPD2, PRDX2, ARF6, AREL1, TMEM245, PDIK1L, SMNDC1,
ZSCAN22, AGA, KIFC1, DOLPP1, ARL5A, MTO1, YOD1, KIF15, COMMD3-BMI1, ZNF529, NDOR1, EPC1, DCK, HADHA, RABL3, ASF1B, GEN1, HMGA1, NFKBIB, XK, MTRFR, KLF3, CHMP4B, PHF7, MICU1,
FLCN, EEF1B2, WWP2, ERI1, ARIH2, CDC42BPA, ZNF410, FAM50A, RBM15, AIRIM, MAT2A, CPNE6, NIF3L1, CACYBP, RHCE, TREML2, MPHOSPH8, MIGA2, MYL12B, UBC, CWC25, RHBDD1, PAQR9, PPY, PABIR1,
TAF13, DENND4A, NDUFB9, CCNB2, EHBP1L1, HAGH, C12orf60, TMEM9B, ZNF830, CENPU, NBAS, DIAPH3, USP8, SLC25A39, EPRS1, TUBA1B, CCNA2, BORCS7, GID8, HBS1L, SLC3A2, DAZAP2, VCF1, ANKRD33, CYB5R4,
RER1, USP14, CDKN2D, FANCD2, LRRC25, ASF1A, NUP88, APOBEC3A_B, TPGS2, ANKRD11, CCNT1, GOLGA4, SRP54, ARL8B, REEP4, EPB42, WEE1, TMEM14C, NEK2, TUBGCP3, ATP5PD, RGCC, TAF8, CRLF3, H2BC21,
TRMO, NUSAP1, PPM1D, KNL1, TOP1, ETFDH, KLF1, PHGDH, SH3GLB2, POLR3C, PRC1, FBH1, SLC43A1, RAB3IP, DNAJC9, CEP76, SDSL, FUT1, CD58, ACYP1, SYF2, RAC2, CPOX, JARID2, LRP5,
NAP1L4, KIF22, USP32, SHCBP1, PCID2, RNF14, TIMM44, ATAD2, OSTM1, RRAGC, CLASRP, HIGD1A, RIIAD1, WDR62, OGFOD2, PRPF18, C1GALT1, OTUD1, ICAM4, PSMC4, ELOVL1, GCLM, MIA3, PA2G4, CHAC1,
TGFBR1, CTSB, USP15, MINPP1, ZNF639, CEP85, MYBL2, POLH, PPP1R15A, FAM76B, NCAPH2, PRICKLE1, ANKRD9, UPF2, FTH1, ATP6V0C, RMI2, FRY, STAM, H2AC4, KIF2C, TMEM183A, ILKAP, DCAF16

Down-regulated or lower (838):
ABCA1 ABCD4 ABCG1 ABHD17A ABLIM1 ACKR3 ACKR5 ACOT11 ACVRL1 ADAM10 ADAM15 ADAMTS10 ADAMTS6 ADAMTS7 ADAMTS9 ADAMTSL1 ADCY6 ADGRA2 ADGRF5 ADGRL1 ADGRL2 ADORA1 ADRA2C ADRB3 ADSS1
AFAP1 AFAP1L1 AFAP1L2 AGTR1 AK4 AKT3 ALDH1A3 ALDH7A1 ALPK3 ALX1 ANGPTL4 ANGPTL8 ANK2 ANK3 ANO8 APBB2 APLNR APOC3 APP ARAP3 AREG ARFGEF3 ARHGAP29 ARHGAP31 ARHGEF10
ARHGEF15 ARHGEF16 ARHGEF25 ARHGEF7 ARID5B ARL10 ARMC9 ARMCX2 ARPIN-AP3S2 ARSD ART5 ASAP3 ASIC2 ATP8B1 AUTS2 AXIN2 B4GALNT4 BAALC BACE1 BACH2 BAMBI BDH2 BEND5 BEX5 BICD1
BIN1 BLCAP BMP1 BNC1 BOD1 BRINP1 BST2 BTBD2 BTBD8 C14orf132 C14orf39 C1orf54 C1QTNF1 C1QTNF6 C1S C2CD2 C2CD4C C2CD4D C2orf66 C8orf58 CACNB3 CACNG7 CADM1 CADPS2 CALCRL
CALD1 CAMKK1 CAMSAP2 CAPN14 CAPN2 CARD10 CASKIN2 CASZ1 CAVIN1 CC2D2A CCDC85A CCDC85C CCM2L CCND1 CCNJL CD200 CD276 CD34 CD40 CD79B CD93 CDC42BPB CDC42EP5 CDH13 CDH24
CDH5 CDK20 CDX2 CELSR3 CENPVL3 CERCAM CETP CGNL1 CHD6 CHRFAM7A CHRNA9 CHST14 CLDN12 CLEC14A CMTM8 COL23A1 COL25A1 COL4A2 COL5A2 COL6A2 CORIN CORO2B CPAMD8 CPLANE1 CPNE2
CPNE8 CPXM1 CRABP1 CRACR2B CRMP1 CROCC CRTAP CRTC1 CSNK1E CSRNP3 CTNNB1 CTNND1 CTTNBP2NL CUX2 CYP1A1 DAG1 DBH DBN1 DCAF12L1 DCHS1 DDAH2 DEMA1 DENND2B DENND6B DIO3
DIPK1B DIPK1C DIPK2B DIRAS3 DKK3 DLL1 DLL4 DNAJC18 DOCK1 DOCK6 DOK4 DOK5 DPEP1 DPPA2 DPPA4 DPY19L3 DRC11 DSEL DSPP DTX1 DUSP15 DUSP4 EBF4 EBI3 ECE1
ECSCR EDIL3 EFNA1 EFNA2 EFS EGFL6 ELAVL4 ELFN1 ELFN2 EMCN EMILIN1 EMILIN3 EML4 ENAH ENTREP2 ENTREP3 EPHA1 EPHA2 EPHB4 EPHX2 ERG ESAM ETF1 ETS1 ETS2
ETV6 EVC2 EXOC3L1 EXTL2 F2R F2RL2 F8 FAM114A1 FAM117B FAM169A FAM171A2 FARP1 FAT4 FBLIM1 FBLN1 FBN3 FBXL19 FBXL2 FBXL7 FBXO10 FBXO21 FER FERMT2 FES FGD5
FGFR1 FIGN FIGNL2 FILIP1 FKBP10 FKBP11 FKBP7 FKBP9 FLT1 FMNL3 FN1 FOXF1 FOXL1 FOXS1 FRMD4B FSCN1 FZD10 GABBR1 GABRA3 GAMT GANAB GATA3 GDF11 GIMAP1-GIMAP5 GIPC3
GJA1 GJD3 GLI3 GNAI2 GNAL GNG12 GPC2 GPM6A GPR107 GPR135 GPR39 GPX7 GPX8 GREB1 GREB1L GRID2 GRK5 GSTA2 HAPLN1 HAPLN3 HBEGF HDGFL2 HES4 HHIPL1 HIP1
HIPK2 HMCN1 HMCN2 HMGA2 HMGCS1 HMGCS2 HOOK3 HOPX HOXA10 HOXA3 HOXA5 HOXB3 HOXB6 HOXC4 HRNR HS3ST3A1 HSPG2 HTR1E HTRA1 HTRA3 HYAL2 IFITM3 IFT46 IFT81 IGDCC3
IGF2 IGFBP2 IGFBP3 IGLON5 IL11RA IL27RA INAVA INF2 INKA1 INPP4B INTS3 IRAG1 ISM1 ISYNA1 ITGA5 ITGA8 ITGA9 ITGAV JAK3 JAM3 JCAD JPH1 JPH3 KALRN KANK1
KANK3 KCNA6 KCNC4 KCNH8 KCNIP1 KCNIP3 KCNJ8 KCNMB4 KCNS3 KCTD10 KCTD11 KDELR1 KDR KHDRBS2 KIAA1217 KIAA1549 KIAA1671 KIF7 KLF12 KLF7 KLHL3 KLHL4 KLHL5 KLK6 KRT18
LAMA4 LAMB1 LAMC1 LAMP5 LBP LDB2 LDLRAD2 LHX6 LIAT1 LIFR LIMCH1 LIMS3 LIN28A LMCD1 LMNB2 LOC102724023 LOXHD1 LOXL2 LOXL3 LPAR6 LPP LRCOL1 LRP6 LY6E LY6H
MACF1 MAGED4 MAGED4B MAGEL2 MALRD1 MAP2K6 MAP3K3 MAP4 MAPK12 MAPKBP1 MARK1 MAST4 MCAM MCC MDFI MDK MEAK7 MEGF6 MEGF8 MEIS1 METTL24 MFAP2 MMP14 MMP16 MMP28
MMRN2 MPG MROH7 MTA3 MTCL2 MVB12A MXRA5 MYCBP2 MYCN MYCT1 MYL6B MYLK MYO10 MYO1B MYO6 MYOF MYOG MYOM2 MYORG MYOZ1 NAALAD2 NALF2 NANOS3 NAP1L3 NAV1
NBEA NBEAL2 NBPF10 NBPF15 NCAM2 NCKAP5L NCOA3 NDN NECTIN2 NECTIN3 NEIL2 NES NETO1 NFATC4 NFIB NHERF2 NICN1 NISCH NKD1 NKX2-3 NLGN4X NLRC3 NOTCH1 NOTCH3 NOTCH4
NOVA2 NPDC1 NPHP3 NPR1 NPRL3 NR2F2 NR3C2 NR6A1 NRG3 NRSN2 NT5E NTS NXN NYNRIN OAF OIT3 OPCML OR2A1 OSCP1 P3H1 P3H3 PABPC5 PALD1 PALLD PALM
PALM2AKAP2 PALM3 PAPSS2 PAQR8 PARVA PBX1 PCDH10 PCDH12 PCDH18 PCDHA10 PCDHB10 PCDHB12 PCDHB3 PCDHGA10 PCDHGB5 PCDHGB6 PCDHGB7 PCNX2 PDE10A PDE4D PDE6B PDE8A PDGFA PDGFD PDIA4
PDZD2 PDZD4 PEA15 PEAR1 PEX6 PFKP PFN2 PGAP1 PGGHG PGM1 PGM3 PHLDB1 PHLDB2 PHTF1 PIEZO2 PIK3C2B PITPNM2 PITX2 PKD1L1 PKM PLCB4 PLCG1 PLD2 PLEC PLEKHG1
PLEKHG2 PLEKHG5 PLIN3 PLK2 PLOD1 PLPPR5 PLSCR3 PLVAP PLXNB1 PLXND1 PMEL PNMA6A PNMA8A POM121L2 POTEF PPFIA3 PPFIBP1 PPP1R13B PPP2R3A PRAC2 PRCP PRICKLE1 PRKAA2 PRKCH PRRC2C
PRRX2 PRSS23 PRTFDC1 PRTG PTCHD4 PTGFR PTK7 PTPN14 PTPN5 PTPRB PTPRG PTPRK PTPRS PXDN PXMP2 PYGB QPRT QSER1 QSOX1 RAB3B RABEP2 RAMP2 RAPGEF3 RAPGEF5 RAPH1
RARB RARRES2 RASA4 RASIP1 RASSF10 RASSF8 RBBP9 RBFOX2 RBMS2 RBMS3 RBP1 RCAN3 RCBTB2 RECK RERE RFLNA RFTN1 RGL2 RGS12 RGS5 RHOD RHPN1 RIN1 RIPK4 RNF150
RNF157 RNF180 ROBO3 RP1L1 RSPO3 RTKN RTN4R RTN4RL1 S1PR1 SALL1 SAMD14 SBF2 SCAMP5 SCARB2 SCHIP1 SCN5A SCUBE1 SEC24D SELENOV SELENOW SEMA6A SEMA6B SEPTIN3 SERINC5 SERPINA5
SERPING1 SERPINH1 SERTM2 SETBP1 SETD7 SEZ6L2 SGCB SH3BP2 SH3D19 SH3PXD2A SH3RF1 SHANK3 SHC2 SHE SHISA6 SHROOM2 SHROOM4 SHTN1 SLC16A2 SLC1A1 SLC22A17 SLC22A3 SLC25A29 SLC27A1 SLC27A3
SLC28A1 SLC2A3 SLC2A4RG SLC32A1 SLC35F2 SLC37A3 SLC38A1 SLC44A1 SLC46A1 SLC75A1 SLC7A2 SLCO2A1 SLITRK6 SMAD5 SMAD9 SMIM14 SMTN SNCG SNX7 SOCS3 SOX11 SOX17 SOX5 SOX8 SPARC
SPATA20 SPATA6 SPATS2L SPNS2 SPOCK3 SPON1 SPTAN1 SRGAP1 SRPX SSH1 ST6GALNAC3 ST8SIA2 STAB2 STARD9 STAT2 STEAP1B STMN2 STYXL2 SUFU SULF1 SULT1C4 SYNJ2BP SYT4 SYT9 TAF1C
TBC1D8 TBX3 TBXA2R TCEA2 TCF7L2 TCIM TCTN1 TDO2 TDRD10 TEAD2 TEAD4 TEK TENM2 TGFBR3 THSD1 THSD7B THY1 TIAM1 TIE1 TIMP3 TINAGL1 TIPE1 TJP1 TLCD5 TLNRD1
TM4SF1 TM4SF18 TMEM100 TMEM108 TMEM132A TMEM179 TMEM200A TMEM204 TMEM235 TMEM243 TMEM25 TMEM26 TMEM44 TMEM51 TMEM65 TMTC3 TNFAIP1 TNFRSF10D TNFRSF1A TNFRSF25 TNFSF4 TNS2 TPBG TPGS1 TPM4
TPST1 TRAF4 TRAF5 TRAM1L1 TRIM6-TRIM34 TRIM69 TRIM71 TRMT9B TRO TRPM4 TRPV4 TSPAN11 TSPAN12 TSPAN15 TSPAN4 TSPAN9 TSPYL5 TTC23 TTC28 TTC39C TUBB2B UBA7 UGT3A2 ULBP3 UNC13C
UNC5D USH1C USHBP1 UST VASH1 VEGFC VGLL4 WDFY3 WFDC2 WFS1 WNK3 WWTR1 XIRP2 XYLT2 YAP1 ZBTB46 ZBTB8A ZDHHC1 ZFYVE16 ZMIZ1 ZNF117 ZNF280A ZNF302 ZNF366 ZNF428
ZNF442 ZNF445 ZNF483 ZNF503 ZNF521 ZNF532 ZNF821 ZNF853 ZNF860 ZSCAN1 ZSCAN30 ZSWIM4 ZSWIM6
